Organism: Homo sapiens
Source: CM4AI KOLF21J CRISPRi Gene Perturbation Atlas, Harmonizome

Up-regulated genes (220):
AACS, ABCC9, ACKR2, ACOT12, ADAD2, ADAM7, ADGRL3, ADH1A, ADRB2, AFG3L2, AJM1, AKAP14, AMACR, ANO6, ARR3, ATG4D, ATP13A4, ATP4B, AZGP1, C10orf67, C16orf78, C1QL4, C3AR1, C5orf46, C9orf43,
CAPN9, CARNS1, CBR3, CCDC121, CCDC154, CCDC83, CCNA1, CD19, CD274, CD300LF, CD3D, CD8A, CDH10, CHRDL2, CIMIP2C, CLDN2, CLEC4C, CLXN, COL17A1, COLEC10, CST7, CTSF, CTXN2, CXCL16, CYP4X1,
DCST1, DEFB109B, DEFB131B, DGCR6, ELAVL4, EMCN, ENPP6, EPB41L2, F5, FCAR, FCRLB, FKBP1C, FMO1, FRMD7, GALNT15, GCM1, GFAP, GFRAL, GJB4, GOLGA6L4, GP1BA, GPBAR1, GPR52, GPR75, GRIA2,
GRID2, H2BC12L, H4C15, HDAC8, HES2, HNRNPF, HPGDS, HPX, HRH4, HSD17B3, HTR1B, HUS1B, IDO2, IFNK, IGFN1, IL1B, IL22RA1, IL5RA, IL6, INHA, ITGAX, ITLN2, KASH5, KCNH3, KCNJ4,
KCNN4, KDELR1, KHDRBS2, KLF8, KYNU, LCN12, LGALS12, LMNTD1, LOC124903233, MAB21L2, MAMLD1, MAP1LC3C, MCCD1, MEP1B, MESP1, METAP1, MIA, MPP4, MS4A4E, MS4A5, MSX2, MYADML2, MYO16, MYO1G, NHLRC4,
NIM1K, NIT1, NOL3, NR4A3, NTN3, NUTM2B, NXPE1, OPRL1, OR11G2, OR1L6, OR56A1, OXER1, PATE2, PCDHGB1, PCED1A, PEX16, PIEZO2, PKD1L2, PLEKHD1, PLGLB1, PLPP4, PNLDC1, POLR2C, POSTN, PRG2,
PRL, PROP1, PRR20G, PRSS21, PRSS35, PSCA, PSMA8, PTCHD3, PTCRA, PTH, PTPN22, R3HCC1L, RANBP2, RLN3, RORC, RPEL1, RPH3A, RRH, S100A2, SDR9C7, SERTM2, SFTPB, SGMS1, SIAH3, SIGLEC1,
SLC25A33, SLC26A4, SLC5A11, SLC6A17, SLC9C2, SMIM22, SMIM42, SNAI2, SOWAHB, SP140L, SPATA22, SRP9, STK17B, SVOP, TBX1, TBXT, TEX13D, TEX48, TLX2, TM4SF1, TMEM44, TMIGD1, TMIGD2, TMPRSS6, TOPAZ1,
TPPP2, TPRX1, TPTE, TREML2, TRMT11, TSPAN32, UBA7, UROS, USP25, VIPR2, VN1R1, VPREB3, VPS37B, VWC2L, XKRX, ZNF697, ZNF787, ZNF843, ZNF98, ZPLD1

Silenced gene: SLC35A5
